Organism: Mus musculus
Source: Enrichr library RNA-Seq Disease Gene and Drug Signatures from GEO
Set type: genes differentially expressed between conditions of a GEO RNA-seq study
Resource: http://www.ncbi.nlm.nih.gov/geo/

Up-regulated or higher (496):
Micos13, Selenoh, Aacs, Abca1, Acat2, Acot11, Acsbg1, Acsl3, Acss2, Acta2, Actb, Actg1, Actr1a, Actr2, Adgrg1, Adipor2, Adora1, Ahcyl1, Ak3, Akr1a1, Aldh1l1, Aldoa, Aldoc, Ap2m1, Aph1a,
Aplp2, Arf1, Arf3, Arf4, Arhgdia, Arl6ip1, Arpc1a, Atp1a1, Atp1a2, Atp1b2, Atp5f1a, Atp5f1b, Atp5f1d, Atp5f1e, Atp5mc3, Atp5me, Atp5mg, Atp5pf, Atp5po, Atp6v0b, Atp6v0c, Atp6v0e, Atp6v0e2, Atp6v1a, Atxn7l3b,
Azin1, Bcl2l1, Bsg, Btf3, Grcc10, Calm1, Calm3, Calr, Calu, Canx, Capns1, Ccnd1, Ccnd3, Cct2, Cct3, Cct7, Cd63, Cd81, Cdc42, Cdc42se1, Cdh13, Cdipt, Cdkn1a, Cfl1, Chchd2,
Chst2, Cnbp, Copz1, Coro1c, Cotl1, Cox4i1, Cox6a1, Cox6b1, Cox7c, Cox8a, Cpe, Crip2, Crmp1, Cs, Csrp1, Cst3, Ctbp1, Ctdsp2, Ctsb, Ctsd, Cyc1, Dazap2, Dbi, Dck, Ddb1,
Ddx39b, Ddx5, Degs1, Derl1, Dhcr24, Dhcr7, Dll3, Dnajc3, Dpysl2, Dusp6, Dynlt1b, Eef1a1, Eef1d, Eef2, Ei24, Eif1, Eif2s3x, Eif3i, Eif3k, Eif4a1, Eif4h, Eif5a, Elob, Elovl5, Emc10,
Emg1, Eno1b, Etv5, Fabp5, Fabp7, Fads1, Fads2, Fam107a, Fam181b, Farsa, Fau, Fbl, Fdft1, Fdps, Fkbp14, Fkbp1a, Fkbp5, Frmd8, Fth1, Ftl1, G3bp1, Gabarapl2, Galnt16, Ganab, Gdi1,
Glo1, Glul, Gm10175, Gm10275, Gm10359, Uba52rt, Gm12481, Gm12671, Gm12918, Gm13841, Gm15459, Atp6v0c-ps2, GM20388, GM20390, Gm28437, Gm28661, Gm2a, Gm4332, Gm5641, Gm6166, Gm7332, Gm8210, Rps27a-ps3, Gm9625, Gm9843,
Gna13, Gnb1, Gnb2, Gng12, Golph3, Gpm6a, Gpm6b, Grina, Gstm1, H2-K1, H2az1, Hacd3, Hes6, Hif3a, Hmgb2, Hmgcr, Hmgcs1, Hmgn2, Hnrnpf, Hnrnph1, Hsd17b4, Hspa5, Hspa8, Hspe1, Idh1,
Idh2, Idh3a, Igfbp2, Igfbp3, Igsf8, Impdh2, Insig1, Ipo5, Ist1, Itgav, Jpt1, Kdelr2, Klhdc3, Lamp2, Lamtor1, Laptm4b, Ldha, Lfng, Lgals1, Lgalsl, Lpcat3, Lrp2, Lss, Manf, Map1lc3b,
Map2k1, Mapre2, Mat2a, Mcm5, Mcrip1, Mdh1, Mdh2, Metrn, Mfap1b, Mfsd2a, Mlc1, Mlf2, Mpdu1, Msmo1, mt-Co1, Mt1, Mt2, Mt3, Mtch1, Nap1l4, Ndfip1, Ndrg2, Ndufa2, Ndufb10, Ndufb5,
Ndufc2, Ndufs2, Ndufs7, Ndufv1, Nell2, Nme2, Npc2, Nras, Nsg1, Nt5dc2, Oaz1, Odc1, Olfm2, Olig1, P4hb, Paics, Papss1, Pcna, Pcyt2, Pdgfra, Pdia4, Pdia6, Pea15a, Pebp1, Peg3,
Per1, Pfn1, Pgam1, Pgk1, Phactr3, Phb2, Phf5a, Phgdh, Pigq, Gpi1, Pik3r1, Pkm, Pmp22, Polr2f, Polr3k, Ppia, Ppib, Ppp1ca, Ppp1r14b, Ppp1r3c, Ppp2r1a, Prdx1, Prdx2, Prdx5, Prdx6, Prkar1a,
Prmt1, Psap, Psat1, Psma2, Psma5, Psma6, Psmb3, Psmb4, Psmb7, Psmc4, Psmd2, Psmd6, Ptgfrn, Pttg1ip, Qdpr, Rab11b, Rab31, Rab7, Rabac1, Rack1, Ran, Rbbp4, Rbx1, Rcc2, Rhoa,
Rnd2, Rnf145, Rnf187, Rnf5, Rpl10, Rpl10-ps3, Rpl10a-ps1, Rpl13a, Rpl14, Rpl15, Rpl18, Rpl18a, Rpl22, Rpl22l1, Rpl24, Rpl26, Rpl27-ps3, Rpl28, Rpl3, Rpl3-ps1, Rpl31, Rpl32, Rpl34, Rpl34-ps1, Rpl35,
Rpl35a, Rpl36, Rpl37, Rpl37a, Rpl38, Rpl39, Rpl41, Rpl7, Rpl8, Rpl9, Rplp0, Rplp1, Rpn2, Rps10, Rps11, Rps12-ps3, Rps13-ps1, Rps14, Rps15, Rps16-ps2, Rps17, Rps18, Rps19, Rps2, Rps2-ps10,
Rps21, Rps23-ps1, Rps27, Rps27a, Rps28, Rps29, Rps3, Rps3a2, Rps4x, Rps5, Rps6, Rps7, Rps8, Rps9, Rpsa, Rrm2, Rtcb, Rtn3, S100a10, Sae1, Sar1a, Saraf, Scd1, Scd2, Scrg1,
Sdha, Sdhc, Sec11a, Sec24c, Sec61a1, Sel1l3, Selenok, Selenop, Selenow, Serf2, Serinc3, Serinc5, Serpine2, Sf3b3, Sgk1, Slc25a18, Slc25a3, Slc25a4, Slc25a5, Slc2a1, Slc35a4, Slc35b2, Slc38a2, Slc39a1, Slc3a2,
Slc4a4, Slc7a5, Smdt1, Smox, Snrpb, Snrpd2, Snrpg, Sptssa, Sqle, Srebf1, Srm, Srsf7, Ssr3, Ssr4, Surf4, Syt11, Tagln2, Tecr, Tfrc, Timm13, Timp4, Tkt, Tm7sf2, Tm9sf1, Tmbim6,
Tmed10, Tmed2, Tmed4, Tmed9, Tmem176b, Tmem35a, Tmem59, Tmsb4x, Tmx2, Tnfrsf21, Tnpo1, Tomm6, Top2a, Tpi1, Tpm3, Tpt1-ps3, Traf4, Trim28, Trim35, Tsc22d3, Tsc22d4, Tsen34, Tspan12, Tspan3, Tspan31,
Tspan7, Tuba1a, Tuba1b, Tubb5, Tubb2a, Uba1, Ubb, Uchl1, Uhrf1, Uqcr10, Uqcrc1, Vat1, Vdac1, Vdac2, Vdac3, Vim, Yipf3, Ywhae, Ywhaz, Zhx3

Down-regulated or lower (496):
Bltp1, 6820431F20Rik, Abcf1, Abl1, Acin1, Adcyap1r1, Adgrl1, Adgrl3, Aff4, Ago2, Akap9, Alcam, Ankhd1, Ankrd11, Ankrd17, Apc, Arhgap31, Arhgap35, Arhgef12, Arhgef26, Arhgef4, Arid1a, Arid2, Arl4a, Armcx4,
Ash1l, Asrgl1, Astn1, Atf7ip, Atrx, B3gat1, Bag6, Basp1, Baz1b, Bcan, Bcas1, Bche, Bclaf1, Birc6, Bmpr2, Bod1l, Bptf, Brd2, Brd3, Brd4, Brinp2, Cracd, Cab39, Cald1, Camsap2,
Capn6, Caprin1, Cask, Ccdc88a, Ccdc88c, Cdc42bpb, Cdc5l, Cdk5rap2, Celf1, Cep170, Chd4, Chd6, Chd7, Chd8, Ckap5, Clasp1, Clasp2, Clip3, Clstn1, Cltc, Cnp, Col11a1, Csnk1a1, Ctnna2, Ctr9,
Cux1, Cyfip2, Nopchap1, Daam2, Dcx, Ddah1, Ddx6, Dennd5a, Dhx9, Dixdc1, Dll1, Dnajc7, Dnm3, Dnmt3a, Dock1, Dock10, Dock7, Dpysl3, Draxin, Dscam, Dst, Dync1h1, Dzip1, Ednrb, Eef1g,
Egfr, Ehmt2, Eif3a, Eif3c, Eif4a-ps4, Eif4b, Eif4g1, Eif4g2, Eif4g3, Enah, Enpp2, Ep300, Ep400, Epb41, Epb41l2, Ephb1, Ephb2, Erbin, Evi5l, Fasn, Fat1, Fbxo11, Fchsd2, Flna, Flnb,
Fryl, Fubp1, Fus, Fxyd6, Fyn, Galnt10, Galnt2, Glud1, Gm10052, Gm10123, Atp6-ps, GM11518, Gm14303, Gm15427, Gm15500, GM15662, Hectd4, Rpl35rt, Mtrnr2l7, Gm20716, Gm21092, Gm28438, Gm29216, Gm42927, Gm5537,
Gm6311, Gm7536, Gm8355, Gnai2, Golga4, Golgb1, Gpr17, Gpt2, Grik3, Grin3a, Grip2, Gsk3b, Gtf2i, Gtf3c1, H3f3a, Hcfc1, Hdlbp, Herc1, Herc2, Hif1a, Hipk2, Hnrnpa3, Hnrnpab, Hnrnpd, Hnrnpdl,
Hnrnpk, Hnrnpr, Hnrnpu, Hnrnpul1, Hnrnpul2, Hook3, Hsp90ab1, Huwe1, Ice1, Igfbp5, Igsf9b, Ilf3, Inppl1, Itgb8, Itpr2, Itsn1, Iws1, Jmjd1c, Kank1, Kat6a, Kat6b, Kdm3a, Kdm3b, Kdm4b, Kdm5c,
Khdrbs1, Kidins220, Kif13a, Kif1a, Kif21b, Kmt2a, Kmt2c, Kmt2e, Ktn1, Lima1, Lrch3, Lrp1, Lrrn1, Luc7l2, Macf1, Maged1, Maged2, Magi1, Map1a, Map1b, Map2, Map4k4, Mapk8ip3, Marcks, Marcksl1,
Matr3, Mbtd1, Mdn1, Mex3a, Mfge8, Mib1, Mki67, Mllt1, Mprip, mt-Atp6, mt-Atp8, mt-Co2, mt-Co3, mt-Cytb, mt-Nd1, mt-Nd2, mt-Nd4, mt-Nd4l, mt-Nd5, mt-Nd6, Mtcl2, Mtss1, Mtss2, Mvb12b, Mxd4,
Mybl1, Mycbp2, Myh10, Myh9, Myo10, Myo18a, Myo5a, Myo9b, Nav1, Nav2, Nbea, Nbr1, Ncald, Nckap1, Ncor1, Ncor2, Nedd4, Neo1, Nes, Nf1, Nfasc, Nfat5, Nfib, Nhsl1, Nipbl,
Nisch, Nktr, Nlgn2, Noct, Nono, Notch1, Nova1, Npm1, Nrcam, Nrep, Nrxn1, Nsa2, Nsd1, Nsd2, Ntn1, Ntrk2, Nucleolin, Numa1, Pabpc1, Parp1, Pbrm1, Pcbp2, Pcdh10, Pcdh15, Pcdh9,
Pcdhgc3, Pcm1, Pde4dip, Pde9a, Pdlim5, Pfn2, Phf3, Phip, Phldb1, Phrf1, Picalm, Plat, Plxna1, Plxna2, Plxnb1, Pnisr, Pogk, Polr2a, Ppp1r9b, Ppp2ca, Ppp2r2b, Prex1, Prkcq, Prpf8, Prrc2a,
Prrc2b, Prrc2c, Psip1, Psmd1, Ptbp2, Ptch1, Ptn, Ptprd, Ptprf, Ptprg, Ptprs, Ptprz1, Purb, Qki, Rab2a, Rad23b, Rap1gap, Rapgef1, Rbbp6, Rbm15b, Rbm25, Rbm5, Rcn1, Reep3, Rev3l,
Rfx7, Rgma, Ro60, Rpl14-ps1, Rpl17, Rpl21, Rpl23, Rpl23a, Rpl31-ps8, Rpl4, Rps12, Rps24, Rps26, Rps6-ps4, Rptor, Rrbp1, Rtn4, Rubcn, Sall2, Sash1, Sbf1, Sbf2, Scaf11, Sdc3, Sema5a,
Sema6d, Serbp1, Sesn3, Set, Setd2, Setd5, Sez6, Sez6l, Sf3b2, Sfpq, Sh3bp4, Sh3d19, Sipa1l2, Sirt2, Slc1a1, Slc22a23, Slc7a11, Smarca2, Smarca4, Smarca5, Smarcc1, Smarcc2, Smarce1, Smc1a, Smg1,
Smoc1, Sncaip, Son, Sox10, Sox2, Sox4, Sox6, Sox8, Spag9, Spast, Spata13, Specc1, Spen, Sptan1, Sptbn1, Srcap, Srgap3, Srpk2, Srrm1, Srrm2, Stard9, Stip1, Stox2, Sumo2, Supt6,
Syncrip, Syne2, Taok1, Tcf12, Tcf20, Tcf4, Thrap3, Timp3, Tjp1, Tln1, Tmem72, Tnik, Tnk2, Tnr, Tnrc6a, Tnrc6b, Top1, Top2b, Tpm1, Tpr, Tpt1, Tra2a, Tril, Trim44, Trio,
Trip12, Trp53bp1, Trrap, Ttc3, Ttyh1, Tub, Tulp4, Ubc, Ubn2, Ubr2, Ubr4, Ubr5, Ubxn4, Usp34, Usp49, Usp9x, Utrn, Vcan, Wasf1, Wdfy3, Wdr26, Wls, Wnk1, Ybx1, Ylpm1,
Zbtb20, Zc3h7b, Zeb1, Zeb2, Zfhx2, Zfp207, Zfp365, Zfp36l1, Zfp608, Zfp609, Zfp664, Zfp704, Zfr, Zkscan1, Zmiz1, Zmym4, Zmynd8, Zfp106, Zfp318, Zfp462, Zfp638

Set: Clobetasol Embryonic stem cells 12 hrs GSE63804
Study: GSE63804
